Organism: Homo sapiens
Source: CM4AI KOLF21J CRISPRi Gene Perturbation Atlas, Harmonizome

Up-regulated genes (249):
ACER1, ADGRF5, ADRA1B, AIPL1, AKR7L, ALKBH6, ANO3, APOBEC3H, AQR, AREG, ARMCX5-GPRASP2, ARNT, ART1, ASAH2, ASCL1, ASCL2, BHLHA9, BMP2K, BNIP5, BOLA2B, BOLL, BTBD16, C2, C6orf58, C9,
CA5A, CABIN1, CACNG1, CAMTA2, CARMIL1, CATSPERZ, CCDC170, CCDC187, CD47, CD79A, CDCP2, CELA3A, CEP192, CFHR3, CHN1, CHRFAM7A, CLDN16, CLEC20A, CLEC5A, CMPK2, CNKSR2, CNTF, CRHBP, CSTL1, CXCR2,
CYP2D6, CYREN, CYSLTR1, DDX10, DEFB109B, DMRTC1, DNAAF8, DNAH9, DQX1, DRC1, DUOXA1, EHMT1, ELOVL3, ENPP6, ENTPD8, EPM2A, ERVW-1, ETV3L, EXOSC9, FANCC, FCHSD1, FCRLB, FOXD1, FPR2, FRMPD4,
FXYD1, FZD6, GALR1, GAS2L2, GATA4, GCC2, GCM2, GGA3, GGT5, GJB4, GJC2, GMFG, GOLGA8K, GOLGA8R, GRAP2, GRK1, GTF2H5, GUF1, GZMA, GZMM, HAO2, HBM, HBZ, HCRTR1, HGD,
HHLA2, HK2, HRG, HS3ST4, HSPB9, HTRA4, IFT46, IL33, IL6ST, IMPA1, INAVA, ITGBL1, KCNA3, KCNIP1, KCNT1, KIAA1586, LAMA5, LAMB3, LAT, LIPC, LMX1B, LOC112694756, LRCOL1, MAG, MAGEB17,
MAMDC4, MAML1, MAP2K5, MESP2, MINAR2, MLN, MLX, MMP12, MNX1, MPP4, MTMR11, MYEOV, MYH13, MYMK, MYO16, MYOC, MYOM3, NAAA, NCAPH, NDST4, NMUR1, NOTUM, NOVA1, NOX1, NPFF,
NPFFR1, NR5A1, NUFIP1, OPALIN, OPN5, OR13A1, OR2AT4, OR2D3, OR2L2, OR5B3, OR6J1, OR9Q1, P2RY2, PAX6, PAX7, PCDHA8, PCDHGA11, PCDHGB2, PDE5A, PECR, PGM5, PHF24, PIK3IP1, PKD2L1, PLAC9,
PLAU, PLB1, PLOD2, PMP2, PNPLA1, PPP1R13B, PPP1R14C, PRAF2, PRB4, PRRT1B, PRRT4, PSTPIP1, PTPRC, PTPRQ, RAB6D, RAD51B, RAI2, RFPL3, RGCC, RIIAD1, ROPN1L, RUNX3, RXFP4, S100A16, S1PR1,
SBSN, SCG2, SEC62, SEMA4C, SERINC4, SERPINB8, SFRP4, SFT2D3, SFTA2, SLC10A4, SLC26A9, SLC35C1, SLC35G1, SLC44A4, SLC9B1, SOX9, SPANXD, SPEM1, SPHKAP, SPIN4, SQOR, TAF1L, TAS2R39, TAS2R43, TBATA,
TBXAS1, TDRD7, TELO2, TFPI, THTPA, TSPAN19, TSSK4, TTC16, TUBAL3, TWF2, UGT2A1, UGT2B17, VAV1, VSIR, WDR90, WIPI1, ZC3H11D, ZDHHC23, ZDHHC8, ZFYVE16, ZNF236, ZNF251, ZNF512B, ZNF593OS

Silenced gene: RAD23A
